Organism: Homo sapiens
Source: Harmonizome dataset CM4AI KOLF21J CRISPRi Gene Perturbation Atlas
Set type: gene perturbation
Association: gene-gene perturbation associations by differential expression of gene A following perturbation of gene B
Measurement: gene expression by RNA-seq

Increased expression (249):
ACKR1, THRSP, DMRT3, EPHA3, MYZAP, SLC25A41, OLFM4, CRB1, ASB15, BTLA, RNF222, PDE1B, PCDHB12, ADTRP, PIK3IP1, SKOR2, PAGE4, CR1, BMP3, UCN, CFAP206, FGF10, TMC3, TMC2, LRRC24,
SP6, PCDHGB1, INHBA, MMP20, SCGN, CASQ1, C8orf74, PRELP, PDYN, OR52H1, SERPINA11, ZNF492, RRAD, CHRNG, BSND, SPINK4, SACK1A, GJB5, KCNE1, CRH, FABP12, NPIPA8, LRRC61, TAS2R19, MPO,
EVPL, UBE2U, CRY2, AADACL4, PTH2, FETUB, DMRTC1B, ANG, OLIG3, LRG1, SPINT3, CYP4A22, FAM240C, KY, STMN4, FRG2C, FIMP1, SLC2A2, TMPRSS6, WDR64, OR52K2, TMEM40, OR51M1, EIF2S3B, PPP1R2B,
HTD2, EXOC1L, CSP2, C1orf232, H3C3, MEIOSIN, TMEM270, DIPK1C, MINAR2, CCN5, GASK1B, LY6H, GPR83, TARM1, FPR2, RAET1G, SPMIP10, RNF17, SLC6A19, ENPP7, HOXC4, INHBC, MYO7B, NKAPL, DPF3,
LBHD1, ATP13A5, MS4A13, LSP1, PPP2R1A, AWAT1, TLR8, TLR6, DMBX1, C1orf87, IFIT2, PRB2, DNAJC5G, CRYBB2, PLA2G4D, HCLS1, SERPIND1, OR52K1, ZMYND15, MUC13, MUC17, IL1B, CHI3L2, C9orf57, NPPA,
POU3F3, NTF4, SLC7A4, LST1, POTEF, C2CD4D, KRT14, DEFB107B, ADGRA1, GCOM1, KLF4, RNF112, WFDC6, WFDC8, FNDC1, A3GALT2, TPSB2, SPINK9, NIPAL4, KCNF1, C16orf78, DRD2, SLC40A1, TBX2, DMRTA2,
TMEM52B, LRRN4, SMPD1, PRG2, CD34, R3HDML, BEX2, WFDC13, WFDC12, GOLGA8K, ANXA2R, OR52N4, ITGAL, OR4E2, NR2F1, ISLR2, MEIS1, OR51I2, ITGA10, MAPK8IP2, SLC17A8, NT5DC4, NTN5, MSLN, GPR61,
PPP1R3A, ADAM29, UBXN10, OPTC, TAS2R41, ANGPTL5, CDCP2, CETP, RGPD1, UGGT2, CHMP6, ARMCX3, OIP5, SH3GLB2, RCAN3, TNFSF13, DYNLL1, QRFPR, CHMP7, KANK1, C11orf68, ZNF630, XDH, SLC9A8, PIGQ,
DYNC1I1, FOXD1, ANKS1A, FGF19, ELOF1, MRPS23, NDUFAF4, ZNF793, MYBL2, TRPV5, NSUN5, NBPF8, MYL6, YME1L1, PSENEN, COPS5, ANKRD61, TMEM200C, CLEC4A, LDHAL6A, PCDHGB7, ATXN7L2, GABRG1, RAD54L2, LAMTOR5,
KIDINS220, GTF2IRD1, FAXC, AFDN, PSD4, GSDME, PHIP, ZNF284, TMEM229B, UBE2D2, XPO1, PSMA7, SRF, ZC3H15, MET, RBFA, RNPS1, DMKN, ABHD1, BEX4, RPL17, RAB11FIP1, TXNDC16, MRPL49

Decreased expression (106):
- PRDM1 (PR/SET domain 1)
- ANKRD53 (ankyrin repeat domain 53)
- DPYD (dihydropyrimidine dehydrogenase)
- SLC22A13 (solute carrier family 22 member 13)
- LGALS9 (galectin 9)
- CD177 (CD177 molecule)
- PHOSPHO1 (phosphoethanolamine/phosphocholine phosphatase 1)
- BMX (BMX non-receptor tyrosine kinase)
- NPNT (nephronectin)
- ARHGAP30 (Rho GTPase activating protein 30)
- SELPLG (selectin P ligand)
- HPCAL4 (hippocalcin like 4)
- DNAJB7 (DnaJ heat shock protein family (Hsp40) member B7)
- GAD1 (glutamate decarboxylase 1)
- GPR20 (G protein-coupled receptor 20)
- FXYD3 (FXYD domain containing ion transport regulator 3)
- EMCN (endomucin)
- LCNL1 (lipocalin like 1)
- SGPP2 (sphingosine-1-phosphate phosphatase 2)
- PLCL1 (phospholipase C like 1 (inactive))
- ADH1A (alcohol dehydrogenase 1A (class I), alpha polypeptide)
- GNAT2 (G protein subunit alpha transducin 2)
- HCK (HCK proto-oncogene, Src family tyrosine kinase)
- NEU4 (neuraminidase 4)
- BDKRB2 (bradykinin receptor B2)
- CDHR4 (cadherin related family member 4)
- GABRR2 (gamma-aminobutyric acid type A receptor subunit rho2)
- PCDHGC3 (protocadherin gamma subfamily C, 3)
- S100A14 (S100 calcium binding protein A14)
- DEPDC7 (DEP domain containing 7)
- MORN3 (MORN repeat containing 3)
- ZNF563 (zinc finger protein 563)
- FOS (Fos proto-oncogene, AP-1 transcription factor subunit)
- CDKL4 (cyclin dependent kinase like 4)
- GRK7 (G protein-coupled receptor kinase 7)
- SMAD4 (SMAD family member 4)
- FNDC5 (fibronectin type III domain containing 5)
- SMIM10L2A (small integral membrane protein 10 like 2A)
- LRP2BP (LRP2 binding protein)
- LRRC4C (leucine rich repeat containing 4C)
- PYGB (glycogen phosphorylase B)
- CDK3 (cyclin dependent kinase 3)
- ADM2 (adrenomedullin 2)
- C11orf71 (chromosome 11 open reading frame 71)
- HNRNPL (heterogeneous nuclear ribonucleoprotein L)
- RAB10 (RAB10, member RAS oncogene family)
- DUSP13B (dual specificity phosphatase 13B)
- ZNF765 (zinc finger protein 765)
- MDN1 (midasin AAA ATPase 1)
- ERLIN2 (ER lipid raft associated 2)
- AZU1 (azurocidin 1)
- BMP2 (bone morphogenetic protein 2)
- C11orf52 (chromosome 11 open reading frame 52)
- SCRG1 (stimulator of chondrogenesis 1)
- EXD1 (exonuclease 3'-5' domain containing 1)
- USP24 (ubiquitin specific peptidase 24)
- KCNAB3 (potassium voltage-gated channel subfamily A regulatory beta subunit 3)
- SULT1A3 (sulfotransferase family 1A member 3)
- SYBU (syntabulin)
- ZC3H11C (zinc finger CCCH-type containing 11C)
- RHOU (ras homolog family member U)
- GPR176 (G protein-coupled receptor 176)
- ZBTB37 (zinc finger and BTB domain containing 37)
- DNAH11 (dynein axonemal heavy chain 11)
- TOX3 (TOX high mobility group box family member 3)
- H3C11 (H3 clustered histone 11)
- AR (androgen receptor)
- MIA3 (MIA SH3 domain ER export factor 3)
- SUGCT (succinyl-CoA:glutarate-CoA transferase)
- UBE2K (ubiquitin conjugating enzyme E2 K)
- LDB1 (LIM domain binding 1)
- CELSR3 (cadherin EGF LAG seven-pass G-type receptor 3)
- UTP3 (UTP3 small subunit processome component)
- NOTCH2 (notch receptor 2)
- ITCH (itchy E3 ubiquitin protein ligase)
- SPDYE16 (speedy/RINGO cell cycle regulator family member E16)
- CHST7 (carbohydrate sulfotransferase 7)
- MAF (MAF bZIP transcription factor)
- FBXL17 (F-box and leucine rich repeat protein 17)
- COLGALT2 (collagen beta(1-O)galactosyltransferase 2)
- ZBED3 (zinc finger BED-type containing 3)
- CINP (cyclin dependent kinase 2 interacting protein)
- GCC1 (GRIP and coiled-coil domain containing 1)
- CNTNAP1 (contactin associated protein 1)
- SND1 (staphylococcal nuclease and tudor domain containing 1)
- MAPK1IP1L (mitogen-activated protein kinase 1 interacting protein 1 like)
- ST8SIA6 (ST8 alpha-N-acetyl-neuraminide alpha-2,8-sialyltransferase 6)
- ZIK1 (zinc finger protein interacting with K protein 1)
- ATP4A (ATPase H+/K+ transporting subunit alpha)
- CHST4 (carbohydrate sulfotransferase 4)
- IRF9 (interferon regulatory factor 9)
- RTL10 (retrotransposon Gag like 10)
- ABRAXAS2 (abraxas 2, BRISC complex subunit)
- LMAN2L (lectin, mannose binding 2 like)
- GRK5 (G protein-coupled receptor kinase 5)
- PSPC1 (paraspeckle component 1)
- UHRF1 (ubiquitin like with PHD and ring finger domains 1)
- POT1 (protection of telomeres 1)
- CD46 (CD46 molecule)
- WNK2 (WNK lysine deficient protein kinase 2)
- SLC12A2 (solute carrier family 12 member 2)
- TOP2A (DNA topoisomerase II alpha)
- EHBP1 (EH domain binding protein 1)
- SENP3 (SUMO specific peptidase 3)
- LOC107985101 (uncharacterized LOC107985101)
- RBBP4 (RB binding protein 4, chromatin remodeling factor)

Gene list: LDHD
lactate dehydrogenase D. The protein encoded by this gene belongs to the D-isomer specific 2-hydroxyacid dehydrogenase family. The similar protein in yeast has both D-lactate and D-glycerate dehydrogenase activities. Alternative splicing occurs at this locus and two transcript variants encoding distinct isoforms have been identified. [provided by RefSeq, Jul 2008] (NCBI Entrez Gene Database, 197257)
